Gene set: L-732138
Species: Homo sapiens
Database: Enrichr library LINCS L1000 Chem Pert Consensus Sigs
Set type: genes differentially expressed after treatment with a drug or compound
Resource: https://maayanlab.cloud/sigcom-lincs/#/Download

Up-regulated or higher (248):
ACOX2, ACTN1, ADGRA3, ADGRL4, ADIRF, AKAP7, AKR7A2, ALB, AMT, ANXA3, AOPEP, AP1G2, APOLD1, ARNT2, ASRGL1, ATF5, AZU1, BASP1, BCHE, BIK, BTG3, C1QTNF3, CADM1, CARD10, CCDC88C,
CCL5, CD200, CD320, CD40, CD93, CDC25A, CDH11, CDH2, CEACAM6, CENPB, CFI, CHMP4A, CHN1, CHST1, CLC, CLEC11A, CNIH1, CNPY2, COL10A1, COL11A1, COL9A2, COMP, CPE, CPVL, CRIP2,
CSGALNACT1, CST3, CTSG, CTSH, CXCL11, CXCL9, DACH1, DDRGK1, DDX10, DDX3X, DEFA5, DEFB1, DPEP1, DPT, EAPP, EFNA4, ELANE, ENPP2, EPHB2, EPHX1, ESF1, ESR1, FAM111A, FAM171A1, FASTKD5,
FCER1G, FGFR3, FGL2, FIS1, FKBP10, FKBP4, FMOD, FYB1, G3BP1, GBP1, GCNT1, GIMAP4, GPATCH2, GPER1, GRAMD1C, GRB7, GREM1, GRWD1, GZMA, GZMK, HBB, HBEGF, HIC2, HLA-B, HLA-DRB1,
HLA-F, HOXA10, ID1, ID3, IFI27, IFI44, IFI44L, IGFBP2, IL6R, IRS1, ISG15, ITGA4, ITGB7, JMJD6, KAT6B, KCTD12, KIAA0930, LAMP5, LEF1, LGALS3BP, LGR5, LMO2, LOXL2, LRRC15, LSM5,
LY75, LYPD1, LYST, LYZ, MDK, MECOM, MED17, MEOX1, MERTK, METRN, MICALL1, MICALL2, MKI67, MNDA, MRPL33, MS4A3, MSL1, MSLN, MSX1, MUC16, MUC4, MX1, MX2, MXRA7, MYO1B,
MYO5C, MYRF, NDUFA6, NEDD9, NETO2, NMB, NME4, NPTX2, NR4A2, NXT1, OLFM4, PAFAH1B3, PAN2, PANK2, PASK, PCLO, PER2, PLAT, PLCB1, PLEKHA5, PLK1, PLN, PMM2, PON2, PPP2R5E,
PRIM1, PRKCA, PRR7, PSMB9, RAI2, RASA4, REG1A, REG1B, REG3A, RFX5, RNASE2, RNASE3, ROGDI, RRS1, S100A10, S100A8, S100A9, S100P, SAMHD1, SAMM50, SAXO6, SCGB2A1, SCO2, SELENBP1, SERPINA1,
SFRP4, SHCBP1, SLC12A2, SLC19A1, SLC25A13, SLC25A14, SLC25A46, SLC30A1, SLC6A14, SLCO1B3, SMAD1, SNRPB, SNRPB2, SNRPD3, SORBS2, SOX17, SPOCK1, SPOP, SRGN, STARD3, STK17A, STXBP6, SUCLG2, SYNE2, TAP2,
TCN1, TFF1, TFPI2, TFPT, TGFBI, THAP11, TMEM204, TMPRSS3, TMPRSS4, TNFRSF21, TNFRSF25, TOB1, TOX3, TPBG, TPPP3, TRPM4, TST, UBE2G2, UFD1, WT1, ZBTB1, ZBTB10, ZNF32

Down-regulated or lower (243):
ABCA1, ABCA8, ABHD2, ACSL4, ACTC1, ADCY2, ADH1B, ADM, ADRB2, AFTPH, AGT, AKR1C2, ANGPT1, APOD, ARID5B, ASS1, ATP11B, ATP2A2, BAALC, BCL3, BPGM, BTNL8, C1QB, C1S, CA12,
CARMIL1, CBS, CCDC86, CCL18, CCNG2, CCNI, CD163, CD52, CD59, CDA, CDC20, CFD, CGA, CHI3L2, CHIC2, CHP1, CHPT1, CLCN3, CLEC2B, CNTNAP2, COG5, COL3A1, COL4A6, COPB1, CP,
CPS1, CRCT1, CREB1, CRYAB, CTSZ, CXCL13, CYP1B1, CYP26B1, DAB2, DCN, DDIT3, DNAJB9, DRAM1, DSP, DUSP5, EFEMP1, EFHD1, EIF1AY, EIF5, EIF5A, EMP1, ENC1, F3, FABP4, FABP7,
FAR2, FASN, FBN2, FBXO11, FMO2, FOXC1, FST, FTH1, FZD7, G0S2, GABRP, GAS6, GFPT2, GOLPH3L, GPM6B, GPR37, GPX4, HACD1, HBP1, HERPUD1, HILPDA, HMGCS1, HMGCS2, HMOX1, HOPX,
HPGD, HPGDS, HPRT1, HS3ST2, HSD17B2, HSPB6, IFITM1, IGFBP4, IGFBP5, IMPA2, INSIG1, KDM5D, KRAS, KRT14, KRT16, KRT17, KRT19, KRT23, KRT5, LAMP3, LMO3, LMO4, LPIN1, LPL, LTF,
LUM, MAP7, MBP, ME1, MED13L, MGAT4B, MGLL, MMP7, MPP1, MSMO1, MYBPC1, NAMPT, NDUFV2, NEBL, NEFM, NHERF1, NOTCH1, NPC1, NPR3, NR2F1, NRCAM, NUPR1, OPTN, OSBPL1A, P2RX4,
PARVA, PERP, PHACTR2, PIEZO2, PIM1, PIP, PJA2, PLA2G2A, PLAAT3, PLAGL1, PLEKHJ1, PLIN2, PLPP3, PPIC, PPP1CB, PSMD2, PSMG2, PTHLH, PTPN2, PTX3, RAB6A, RELB, RFTN1, RHOBTB3, RHOQ,
RIOK3, RND3, RRAGC, SCGB1A1, SCRG1, SCRN1, SDC4, SEC14L1, SEH1L, SELENOP, SEMA3C, SERPINB3, SERPINB5, SHB, SLC16A6, SLC1A1, SLC26A2, SLC2A3, SLN, SLPI, SMPDL3A, SOD2, SOSTDC1, SOX10, SPRR1A,
SPRR1B, SPRR2B, SQSTM1, SRD5A1, SRPX, STK39, STMN2, STX7, SUB1, SULT1C2, SV2B, TFAP2A, TFPI, TGFBR3, TGIF1, TIMP4, TMEM41B, TMEM45A, TMT1A, TNNC1, TRAPPC8, TRIM22, TRPS1, TUBB4B, TXNL1,
UBE3B, UBQLN2, UFM1, UGP2, ULK2, VAPA, VNN1, VPS4B, VSIG4, VSNL1, WASHC4, WDR7, WFDC1, WTAP, YBX3, ZIC1, ZNF91, ZSCAN18
